Organism: Homo sapiens
Source: Harmonizome dataset Tahoe Therapeutics Tahoe 100M Perturbation Atlas
Set type: drug perturbation
Association: gene-drug perturbation associations by differential expression of gene following drug perturbation
Measurement: gene expression by RNA-seq

Increased expression (100):
MT2A IMMP2L HDAC9 PBX3 FLNB MMAB FHIT ANK2 ABL2 STAT1 LPP CALD1 LAMB3 NAV2 G0S2 MT1X SMYD3 VPS13B EXT1 GBE1 MCTP1 UAP1 SAMD4A RAD51B IFI16
HIVEP2 ERBIN DENND1A EXOC4 PRRC2C ARHGEF28 DGKI UPP1 SEMA3A SAMD12 SUPT3H ITPR2 FRMD6 ASAP1 ELL2 LRMDA GOLGA4 UST GALNT18 ERC1 BCAS3 JMJD1C CAPRIN2 FER MAPKAP1
SLC38A2 BNC2 OGA EFL1 COL27A1 MACF1 SP100 PRKCE CCDC91 SHANK1 ANO6 DST LRBA BLTP1 MTAP FNIP1 PLSCR1 FNDC3B PTPRG SERPINE1 HDAC8 BCAR3 ARHGAP22 TTC17 DOCK6
GIGYF2 RB1CC1 PUM3 OSBPL8 AKAP9 EIF2AK2 HMGA2 MAPK8 ECPAS DDAH1 SOS1 BTBD9 SBF2 RASA2 SGIP1 PARP14 ASPH CPQ ZBTB20 PPP1R15A RIGI CAMKMT EIF4G3 ARB2A ADTRP

Decreased expression (100):
MDM2 GAPDH HSPA5 FTL PABPC1 RPLP1 PTMA RPL35A RPS8 RPL7A RPL8 HSP90AA1 RPS19 MKI67 RPS6 RAD21 RPS20 DIAPH3 TMSB10 TPT1 RPLP2 RPL7 PKM GNAS RPL31
RPS13 RPL19 POTEF RPLP0 RPL11 ITGB1 RPS29 YWHAZ LOC112694756 RPL12 RPL35 RPL37A RPS23 KIF5B RPS25 S100A2 RPL4 HSP90B1 RPS27 HMGA1 EEF2 RPL30 YBX1 EEF1G RPS16
RPL5 ARL6IP1 ERO1A S100A9 HSPD1 DLC1 KPNB1 PA2G4 AHNAK PFN1 CENPF RTN4 TTR EIF1 RPL23 RPS21 EGR1 MAP1LC3B ATP5F1B BHLHE40 ATAD2 VDAC1 RPS24 YWHAB RPL36A
TUBB4B RPS5 UBB ENO1 ARPC2 RPS11 RPL37 RPL32 ASH1L POLR2A CLTC RPL36 PGK1 RPL13A DEK SMC4 TPX2 RPL34 PHIP ENO2 S100A6 EEF1D MTPN CANX ARID4B

Set: Selinexor _RKO
Selinexor perturbation in RKO cell line (Tahoe Therapeutics)
